# BRD-K93747373_HG-5-113-01_MDAMB231_24_h_3.33_um

Organism: Homo sapiens
Source: Harmonizome dataset LINCS L1000 CMAP Signatures of Differentially Expressed Genes for Small Molecules
Set type: small molecule perturbation
Association: gene-small molecule associations by differential expression of gene following small molecule perturbation
Measurement: gene expression by L1000 assay

Increased expression (18):
PI3 TSPAN6 NES FBN2 CLPTM1 PRAME CXCL5 RGCC HOPX KRT14 TPD52 GABRP 1060P11.3 GRB7 MAGEA12 HEY1 CLU MAGEA3

Decreased expression (25):
- DPYSL2 (dihydropyrimidinase like 2)
- CBR3 (carbonyl reductase 3)
- AKR1C3 (aldo-keto reductase family 1 member C3)
- CXCL14 (C-X-C motif chemokine ligand 14)
- POSTN (periostin)
- G0S2 (G0/G1 switch 2)
- MAP4K4 (mitogen-activated protein kinase kinase kinase kinase 4)
- VCAN (versican)
- MYLK (myosin light chain kinase)
- PCM1 (pericentriolar material 1)
- CAST (calpastatin)
- RRM2 (ribonucleotide reductase regulatory subunit M2)
- PLN (phospholamban)
- THBS1 (thrombospondin 1)
- IDH2 (isocitrate dehydrogenase (NADP(+)) 2)
- CENPU (centromere protein U)
- PPP3CA (protein phosphatase 3 catalytic subunit alpha)
- IGFBP5 (insulin like growth factor binding protein 5)
- NREP (neuronal regeneration related protein)
- ASPN (asporin)
- SLC20A1 (solute carrier family 20 member 1)
- LYZ (lysozyme)
- MCUR1 (mitochondrial calcium uniporter regulator 1)
- RPS11 (ribosomal protein S11)
- BARD1 (BRCA1 associated RING domain 1)
